Organism: Homo sapiens
Source: Enrichr library RNAseq Automatic GEO Signatures Human
Set type: genes differentially expressed between conditions of a GEO RNA-seq study

Up-regulated or higher (250):
TSC22D3, GPT2, PTPN6, GCSAML, CEACAM4, CEBPA, RAP1GAP2, TGFB1, RASSF5, TUBA1A, BRPF1, CCR1, ADCY7, TNFAIP2, STK17B, SQLE, NDRG1, LSS, MMP2, FADS2, RASGRP2, ADGRE5, PTPRE, PRKCD, MBP,
ACAT2, IL10RA, SASH3, PYM1, SNX20, OSM, NBPF14, CD93, KLF10, FDFT1, FAM20C, MXD1, RASSF2, PRAM1, SLC20A1, IL7R, XBP1, ABR, VIM, CCPG1, ARHGAP45, LACC1, JUND, TLE3, CYBB,
GNA15, SH2B3, RNF24, ADGRE2, ARHGAP1, STK10, IRF2BP2, ST3GAL4, GFI1B, RAC2, NINJ1, LPCAT1, INSIG1, PLCB2, PLEKHG3, CYP1B1, HMGCS1, MEF2D, CDC42SE1, DNMT3B, FADS1, IL6R, HERPUD1, SLC1A4, NHERF1,
THBD, SH3TC1, PXK, TBC1D2B, RESF1, ETS2, MYO1G, RHOG, RCSD1, CD48, DUSP4, DOK2, BCOR, GPR132, LIF, FMNL1, CXXC5, SPN, FASN, PPP1R18, ELOVL6, CCL2, SLC12A7, RAB8A, RASA3,
LASP1, RARA, RBM38, ANPEP, NECTIN2, HCK, IFNGR2, TMEM121B, RNF125, PLEC, BCL3, PPP1R16B, RNF166, SELPLG, NCOA4, IL17RA, BHLHE40, MOB3A, RFLNB, VSIR, NIBAN2, NRROS, TSPAN14, CD300A, ANKRD13D,
ADGRG5, LAT2, GSE1, IRF8, CCND3, BAHCC1, CD44, FGR, SEMA4D, NFATC3, NCF1, LFNG, CEBPB, MAP7D1, ITGAL, AMPD3, PRKD2, RPS6KA1, SLC38A1, EHD1, MAFB, CD82, RNF145, MSMO1, HMGCR,
RELT, GLUL, RAB37, APOBR, LCP2, MYO1F, ID2, RALA, C11orf21, CLIP2, NFKBIA, STING1, RGS16, LDLR, PSD4, HIP1, B4GALT1, LAPTM5, SREBF2, ZMIZ1, IKZF1, BCL2, ASNS, PSAT1, CARD19,
DENND3, GATA2, PTPN12, BTG2, ABI3, MEX3B, NOTCH1, CYP51A1, WT1, SH3BP1, ACSL1, ZFP36L2, UNC5B, PIM2, MAX, SH3BP2, ABCC1, SIPA1, ZNF692, SNN, ZBTB16, AKNA, ZNRF1, EEIG2, ACACA,
LAIR1, CSF1R, HSH2D, RGS14, TNFRSF1B, MVD, C1QTNF3-AMACR, KLF13, SLC7A5, CYTH4, VAV1, SPI1, CTNND1, MVK, AHNAK, KIT, RUNX3, DHCR24, FAM78A, PRMT2IP, SCD, ARHGAP30, B4GALT5, RALGDS, LCP1,
PTPN22, STARD4, CLIC1, IL9R, SLC16A3, TRIM8, ELF4, NFKBID, NFE2, SLA, CERT1, DHCR7, B3GNT5, RIN3, ATP2B4, SIGLEC6, GRAMD4, CBFA2T3, BIN2, IDI1, NRXN2, RAB3D, DDIT4, PIK3R5, SH2D3C

Down-regulated or lower (250):
AC002398.9, AC013461.1, AC069368.3, AC243687.1, ACBD5, ACTG1, AGO1, AGPAT5, AHCTF1, AHR, AMER1, ANKRD12, AP000769.1, AP1AR, ARC, ARHGAP11A, ARPIN-AP3S2, ATAD1, ATAD3B, ATP6V1C1, BAMBI, BAZ1A, BCL9, BDP1, BLTP2,
BMS1, BTG1, C21orf91, C8orf44-SGK3, CA8, CALCRL, CAMKK1, CCDC86, CCND2, CCSAP, CD200, CD36, CD69, CD79B, CD83, CDKN1A, CDRT4, CELSR2, CEP152, CEP170, CERS6, CH25H, CITED2, CLDND1, CLPX,
CMPK2, CNOT8, CNST, COX17, CPM, CTD-2021K4.1, CTPS1, CXCL8, CYP1A1, DBP, DCAF1, DDX21, DDX3X, DIP2B, DLC1, DVL1, DYNLL1, DYNLL2, EEA1, EGR2, EIF4A2, EMP1, ENPP2, ESF1, ETNK1,
FAM156B, FAM241A, FAM89A, FERP1, FJX1, FKBP4, FLVCR2, FNBP1L, FTSJ3, FZD7, GDF1, GK, GNB4, GNG10, GOLGA3, GTPBP4, GUCY1A1, H3P6, HDAC9, HK2, HMOX1, HPGDS, HSPA8, HSPH1, HYAL2,
IDH3A, IFIH1, IFIT1, IFIT2, IFIT3, IKZF4, IL1RAP, INTS10, IRGQ, ISCA1P1, ITGAV, ITSN2, JMJD1C, KBTBD8, KIF1C, KIF3A, KIF5B, KLHL8, LARP4, LIMA1, LIN28B, LIN7B, LRG1, LRP12, MAN1A1,
MBNL1, MDN1, MEX3A, MFHAS1, MIB2, MLLT3, MUSTN1, MXI1, MYO19, MZT1, NAB2, NFAT5, NFKB2, NFXL1, NHLRC2, NOX4, NR2C2, NR6A1, NRIP1, NUDT4, NUP58, OLR1, OTUD6B, PAQR7, PDCD2L,
PDE4DIP, PHACTR1, PHLDA1, PHLPP1, PIM3, PLIN2, PNPT1, PNRC1, POLR1F, POLR3G, POMGNT1, PPM1H, PPP1R15A, PPP2R1B, PPTC7, PRELID3B, PRKACB, PRR12, PSME4, PTP4A3, PUM3, RAB11FIP1, RAB21, RABGGTB, RB1,
RBM27, RBM28, RC3H2, RFX5, RMND5A, RP11-124L9.6, RP11-1280N14.3, RP11-423H2.1, RP11-500M8.7, RP11-62J1.3, RP11-777B9.5, RP13-1032I1.10, RPS19BP1, SACS, SAMSN1, SCAMP1, SERF1B, SERPINB9, SETD7, SFXN1, SLC12A2, SLC16A1, SLC19A2, SLC25A32, SLC2A3,
SLC38A2, SLC4A7, SLC8A1, SMCHD1, SMIM11B, SOCS2, SORD2P, SORT1, SOSTDC1, SOX4, ST3GAL6, STARD7, STAT1, STON1, SUCNR1, SULT1A4, SUN1, TASL, TBC1D15, TDG, TET1, TGIF1, THBS1, TIPE1, TLR2,
TMEM192, TMEM245, TMEM273, TNPO1, TRAPPC4, TRIM16, TRIM6-TRIM34, TWSG1, TXNIP, UBE2J1, UBE2S, UBE3A, URB1, USP45, UTP20, WIPF1, YRDC, ZBTB11, ZBTB44, ZEB2, ZFP36, ZFTA, ZNF217, ZNF276, ZNG1E

Gene set: Definition Core Circuit Aml1-Eto GSE153264 1
Study: GSE153264
